valproic acid_mus musculus_gpl6885_gse41020
Mus musculus (genes given as human orthologs), Harmonizome dataset GEO Signatures of Differentially Expressed Genes for Small Molecules

Study: GSE41020
Link: http://www.ncbi.nlm.nih.gov/geo/query/acc.cgi?acc=GSE41020
Set type: small molecule perturbation
Association: gene-small molecule associations by differential expression of gene following small molecule perturbation
Measurement: gene expression by microarray

Increased expression (449):
ABCA3 ABCB4 ABHD14B ABHD8 ABI2 ABTB3 ACOT1 ACTB ADAM15 ADARB1 ADGRE1 ADGRG5 ADGRL1 AGAP1 AGPAT3 AGPAT4 AGRN AHI1 AHRR AIF1L AIFM2 AK1 ALDH18A1 ANG ANO1
ANXA6 APBB1 APH1B APLP2 APMAP APOE ARAP3 ARFGEF3 ARHGAP29 ARHGEF25 ARHGEF4 ARL3 ARL6 ARMCX2 ARPP19 ATOX1 ATP6V0D1 AXL B3GNT1 B4GALNT4 B9D1 B9D2 BATF3 BBLN BCKDHB
BDH1 BDH2 BEX2 BEX4 BGN BHLHE40 BLVRB BMP1 BOK BOLA2 BORCS6 C11orf24 C3orf70 C8orf82 CAPSL CARHSP1 CASKIN2 CASTOR1 CASTOR2 CBR3 CC2D2A CCDC107 CCDC92 CCPG1 CD52
CD86 CD99L2 CDC14B CDCA3 CDK14 CDKN1A CDKN1C CDR2 CDS1 CHCHD10 CISH CLDN10 CLSTN3 CMTM8 CNN3 COL18A1 COLGALT1 COPZ2 COX4I2 COX6B2 CRIP2 CSF2RBP1 CSRP2 CSTB CTNNBIP1
CTSH CTSZ CYB561 CYP27A1 CYRIA CYTH3 DBNDD2 DCUN1D4 DDAH2 DDX25 DGKA DHRS7 DKKL1 DNAJC12 DPP7 DPYSL2 DTX3 ECHDC2 EEIG1 EGFL7 EGR1 EIF2AK3 EIF4E3 EMB EMC2
EMCN EMP1 ENO2 ENPP1 ENPP5 ENTPD2 EPB41L1 EPB41L3 EPHB2 EPHX1 ETHE1 ETV4 EVL FAAH FAH FAM171A2 FAM3C FBXO2 FBXO44 FHL1 FKBP11 FKBP9 FLT1 FLYWCH2 FNBP1L
FSCN1 GADD45G GARNL3 GAS6 GASK1B GDPD1 GFI1B GJA1 GJB3 GLS2 GM2A GMPR GNB5 GNG2 GNL1 GNS GPC1 GPC3 GPHN GPRASP1 GPT2 GRB10 GRINA GRN GSPT2
GSTA4 GSTK1 GSTM5 GSTT1 GSTT2 GUCA1A GUCY1A1 H1-0 H1-10 HAP1 HDC HEBP1 HEXB HK2 HLA-DQB1 HMGN3 HMOX1 HSD17B8 HSD3B7 HSPA2 HTRA1 ID1 IDNK IDS IER5L
IFIT2 IFITM1 IFITM3 IFT27 IFT43 IGDCC4 IGF2 IGF2BP3 IGFBP4 IGSF3 IKBIP INPPL1 ITGB3BP ITGB4 ITGB5 ITM2B ITPR3 KIF3C KLF9 KLK8 LAG3 LAMC1 LAPTM4B LARGE1 LBH
LGALS1 LIPA LMNA LPAR6 LRP11 LRP12 LTBP4 LY6E MACROD1 MAGED1 MAGED2 MAGEE1 MANBA MARCKS MFGE8 MGST1 MGST3 MLF1 MMD MMP14 MMP17 MMP2 MPND MYADM MYL10
MYO6 NCAPH2 NCCRP1 NDN NDUFA1 NEFH NEURL1 NEURL3 NICN1 NID2 NIPSNAP1 NPHP4 NPHS2 NR2F6 NRARP NRBP2 NRGN NT5E NUPR1 PABIR2 PACS2 PAFAH1B3 PALM PARD6G PCBP3
PDE2A PDE8A PDGFRB PDZK1IP1 PFN2 PHLDA2 PIP4P2 PITPNA PITPNM1 PKIA PKIG PKP2 PKP3 PLA2G12A PLEKHG2 PLOD3 PLPP2 PLS3 PLSCR1 PMM1 PNCK PNKD POMGNT2 PPM1E PPP1R9A
PRCP PRDX4 PRKCB PRNP PROS1 PRPF40B PRR13 PRXL2A PRXL2B PSME4 PTPDC1 PTPRS PTPRU PYGL QPCT RAB28 RAB34 RAB3D RABAC1 RASL12 RASSF3 RASSF4 RB1 RBMS2 RBP1
RCAN3 RCN3 RDH12 REEP3 REEP5 REEP6 RFX2 RGS10 RGS12 RGS7BP RGS9 RHBDF1 RIDA RIMS3 RNASE4 RNF208 RRAS RSPH1 RUNDC3B RYK S100A10 S100A6 SALL2 SAMD14 SAMD9L
SBK1 SCHIP1 SDC3 SEL1L3 SELENON SELENOW SERPINB6 SGPP1 SHFL SLC12A2 SLC24A3 SLC29A1 SLC2A6 SLC52A3 SLC66A3 SLC67A1 SLC6A13 SLC6A9 SLPI SMAGP SNN SNTA1 SNX24 SORD SPAG6
SPINT1 ST3GAL5 STARD10 STK39 STX7 STX8 STXBP1 SUB1 SUSD3 SVBP SYNGR1 SYT11 TAX1BP3 TCAF2 TCEAL5 TCF7 TCN2 TEAD2 TESC TGFBI TGM2 THEM6 TIMP2 TMED8 TMEM109
TMEM132A TMEM141 TMEM160 TMEM205 TMEM38B TMEM64 TMEM9 TMEM9B TMSB10 TNFRSF12A TNFRSF13C TPD52 TPM2 TPP1 TPST1 TRIM32 TRIM47 TRIP10 TRO TSHZ3 TSPAN17 TSPAN6 TSPAN7 TST TUBB6
TULP4 TXNIP UACA UBE2E2 UBLCP1 UCHL1 UNC13B UPP1 VAMP4 VAT1 VILL VLDLR VMAC WFDC2 WHRN WIPI1 WTIP XPR1 YIF1A ZCCHC18 ZDHHC14 ZFHX2 ZMAT3 ZNF365

Decreased expression (197):
ABCB8, ABCF2, ABCG1, ABHD16A, ACOT7, ADH5, AHSP, AK2, AP4S1, ARHGEF18, ARPC1A, ART4, ATF5, ATP5F1B, ATP5PF, AUP1, AVEN, BACC1, BCKDK, C1orf54, C1QBP, C2orf76, CAMP, CCDC12, CCT3,
CD53, CD68, CD74, CDC42EP3, CERS2, CHMP2A, CLEC2D, CNR2, CORO1A, COX7A1, CPA3, CSAD, CST7, CSTA, CXCR4, DDRGK1, DGUOK, DHDH, DHRS4, DHRSX, DNTT, ECH1, ECI1, EIF3C, EIF4A1,
EIF5, EIF5A, EPC1, EVI2A, EXOC3L4, FAAP100, FANCC, FBXW4, FCF1, FERMT3, FLNA, FSAF1, GATAD1, GMPR2, GPR171, HACD1, HAVCR2, HDGF, HK3, HNRNPA2B1, HP, HSP90AB1, HSPA4, HSPBP1, HVCN1,
IBA57, IDH3G, IFNAR2, IFT172, IGFBP7, IL15, IL7R, ING4, IRF8, ITGB6, KANSL1L, KBTBD2, KDM8, KHDRBS1, KHK, KLHL30, KMT2B, KNOP1, LCN2, LGALS3, LSM12, LSM3, LSM4, LTF, LY86,
MBD3, MCM3, MED16, MEF2C, METTL2A, MIA2, MID1, MKNK2, MLST8, MPDU1, MPL, MPO, MRC1, MRPL1, MRPL48, MRPS18B, MS4A3, MSL1, MSRB2, MSTO1, MVP, MYL4, MZB1, NAA10, NCBP3,
NCF1, NDC1, NENF, NIPSNAP3B, NME4, NOP56, NPM1, NQO2, NRP1, PA2G4, PARP8, PCYT2, PEX7, PGLYRP1, PHGDH, PHYKPL, PLCB2, PMM2, POLA2, POLR2D, PPCS, PPIC, PPP1CA, PPP2R5C, PRPF19,
PRTN3, PSMB10, PSMC5, PSTPIP1, PTPMT1, PTPN6, RALY, RAPSN, RHOG, RPS3, RUVBL1, SELENOS, SELL, SFPQ, SLC25A38, SLC25A45, SLC35A4, SMIM14, SNRPA, SNX15, SOAT2, SRGN, SRSF5, ST8SIA4, TAPBPL,
TBC1D5, TF, TFRC, TMCO4, TMEM229B, TMEM42, TPM3, TSPOAP1, TYMS, UAP1L1, UBXN8, UCK2, UFC1, VAMP8, VDAC3, VIM, VRK3, WDR18, WDR4, XPC, XRCC6, YBX3
